Organism: Homo sapiens
Source: Enrichr library LINCS L1000 Chem Pert
Set type: genes differentially expressed after treatment with a drug or compound
Resource: https://clue.io/

Up-regulated or higher (57):
- ADA (adenosine deaminase)
- ADH5 (alcohol dehydrogenase 5 (class III), chi polypeptide)
- ALB (albumin)
- AMDHD2 (amidohydrolase domain containing 2)
- APEH (acylaminoacyl-peptide hydrolase)
- APOE (apolipoprotein E)
- ARID5B (AT-rich interaction domain 5B)
- ATN1 (atrophin 1)
- BAIAP2 (BAR/IMD domain containing adaptor protein 2)
- BHLHE40 (basic helix-loop-helix family member e40)
- BMAL1 (basic helix-loop-helix ARNT like 1)
- BTN3A2 (butyrophilin subfamily 3 member A2)
- C1QL1 (complement C1q like 1)
- C6orf15 (chromosome 6 open reading frame 15)
- CAMK2B (calcium/calmodulin dependent protein kinase II beta)
- CARMIL1 (capping protein regulator and myosin 1 linker 1)
- CASP6 (caspase 6)
- CFH (complement factor H)
- CHD4 (chromodomain helicase DNA binding protein 4)
- CNPPD1 (cyclin Pas1/PHO80 domain containing 1)
- CRYZ (crystallin zeta)
- CST6 (cystatin E/M)
- DDB2 (damage specific DNA binding protein 2)
- DGCR6L (DiGeorge syndrome critical region gene 6 like)
- DIMT1 (DIM1 rRNA methyltransferase and ribosome maturation factor)
- DTNA (dystrobrevin alpha)
- DUSP22 (dual specificity phosphatase 22)
- DYNC1LI2 (dynein cytoplasmic 1 light intermediate chain 2)
- DYRK1B (dual specificity tyrosine phosphorylation regulated kinase 1B)
- ESR1 (estrogen receptor 1)
- ETV2 (ETS variant transcription factor 2)
- EXT1 (exostosin glycosyltransferase 1)
- FOXM1 (forkhead box M1)
- GNAT1 (G protein subunit alpha transducin 1)
- GNL3L (G protein nucleolar 3 like)
- HAVCR1 (hepatitis A virus cellular receptor 1)
- HERC5 (HECT and RLD domain containing E3 ubiquitin protein ligase 5)
- HSPA1A (heat shock protein family A (Hsp70) member 1A)
- HTR5A (5-hydroxytryptamine receptor 5A)
- IDUA (alpha-L-iduronidase)
- IL16 (interleukin 16)
- INF2 (inverted formin 2)
- ITGA2B (integrin subunit alpha 2b)
- ITGB1BP1 (integrin subunit beta 1 binding protein 1)
- MARS1 (methionyl-tRNA synthetase 1)
- NOP14-AS1 (NOP14 antisense RNA 1)
- NRP1 (neuropilin 1)
- PKP3 (plakophilin 3)
- PNP (purine nucleoside phosphorylase)
- PROS1 (protein S)
- PSMB10 (proteasome 20S subunit beta 10)
- PSRC1 (proline and serine rich coiled-coil 1)
- RAD50 (RAD50 double strand break repair protein)
- RTN3 (reticulon 3)
- TAF1A (TATA-box binding protein associated factor, RNA polymerase I subunit A)
- TGM2 (transglutaminase 2)
- USP14 (ubiquitin specific peptidase 14)

Down-regulated or lower (98):
TFDP1 H2BC5 ASTN1 CCDC33 TRAM2 ARIH2 GNPDA1 ARHGDIB GRK3 GPX7 FOLH1 CDC14A SSTR3 GFI1B CDKL5 ATP5MJ BCAP29 ARMC8 RAI14 CCDC40 CENPA HHEX CLDN9 OXCT1 MRPS2
GPATCH3 BABAM2 DEGS1 ADAM5 CIC OXA1L DUSP3 ESRRA CES3 SIKE1 ASB1 ACTR5 PLP1 GPR25 CDC123 PIP4K2B CMKLR1 FXYD3 PPP1R14B ALOX12B CHAF1B ALOX12 TSPAN3 BTN3A1 ELF5
FRAT2 SATB1 RFPL2 EIF4EBP1 STAT5B GIP DCAKD JMJD6 AMH GTF2A1 CD47 GNAS CD84 ARHGAP26 CD86 PRB1 ACTA1 ACTB HROB GUCY1A2 ATP6V1D GK ZNF862 LSR CDH18
FRAT1 BAD C2CD2 ESS2 ARL1 DAXX TIMM17B GMIP CIAO3 PAFAH1B3 CD7 ACOT13 MYL9 CORO1A ZNF821 CYP2D6 FERMT2 APAF1 KIFBP CNTLN ADI1 H2AC8 CNOT4

Set: CPC013 MCF7 24H-mls-0390818.0001-10.0
